ZNF14
Homo sapiens, CM4AI KOLF21J CRISPRi Gene Perturbation Atlas, Harmonizome

Up-regulated genes (266):
CPA4, BLNK, PCDHGB5, CIMIP2B, MPPED1, JHY, SERPINE1, HIGD2B, CIROZ, GLYATL3, ALDH1L1, LEO1, MS4A6E, ASAH2, DYNLRB2, SEPTIN12, EZHIP, CHAMP1, SLC22A14, AQP6, ABCA9, PRKD2, TLX2, NOTCH2NLB, MLXIPL,
CALCA, PLCD4, XPNPEP1, C11orf16, TEX264, FOXD1, SLC12A3, PCDHGB4, APOBR, IGFBP1, AP1M2, EIF2S3B, PTPRC, ARL13A, ZNF593OS, OSTN, HAO2, CT45A1, IL13, MRPS16, LIMS3, PCDHA2, C1orf159, ERICH4, PRSS21,
APOBEC3A, MECOM, DIRAS3, CERKL, PCDHGA11, PTPMT1, ABCC12, EQTN, GPR12, GBX1, KCNK4, RSPO3, CLUL1, TIPE2, ERFE, ADRB3, PCM1, DIDO1, HMGB1, AURKC, GPR22, RHOJ, SELENOV, SLC5A11, SNX20,
BMPER, DTX4, DEFB135, DUS1L, HUS1B, MAF1, SAXO3, RSBN1L, GON4L, GDF7, ARR3, ASCL2, CENPQ, NYX, CACNA1B, KLHL4, UTP6, PRF1, C22orf31, KHDC3L, DEPP1, NPIPA7, ACP4, SH2D6, NLRP14,
IFT70A, NPFFR1, APLN, CCDC92, SHTN1, DAAM2, C12orf43, ZC3H7B, MSMP, P2RY8, ZNF835, DIP2C, COX7B2, CFAP157, HTR2A, ERICH6B, PGA5, GOLGA7B, NLRP6, FXYD3, WNK3, IDO1, KCNC2, ITGBL1, CLEC17A,
SLC26A9, NOX1, TM4SF19, TMPRSS4, MISP, TMEM40, TGFBR3, TMEM52B, GH1, NEBL, DNHD1, GTF2IRD2, RPEL1, CASP4, SMIM22, RAB32, CTSW, ENTR1, SOWAHC, LRRC46, PITX2, FSHR, FOXP3, SCARA5, VTI1B,
ATP6V0D2, FUT9, GGH, IL17REL, TMED8, NRGN, LILRA6, GJB5, TBC1D1, BIN2, RIMBP2, PLCZ1, PHF2, XPNPEP3, ARFGAP2, C8orf48, P3H3, FIMP1, CPLX4, SERPINB8, PLA2G2C, P2RX3, MS4A13, NELL1, MAFG,
KCNJ8, MILR1, TECTB, ALX3, RNASE6, GJD2, INTS2, SPMAP2L, OR8H1, GFI1, CSF1R, HTRA4, TP53AIP1, HAMP, RPA4, CD5, GNRH2, IL5, EP300, VPS35, ADAM7, ORAI1, FGR, SRMS, OPRL1,
IFITM10, PTAFR, RNF133, MAL2, GLT6D1, ZNF668, YARS2, GRIK1, NEU4, FCGR2B, FANCD2OS, TMEM88, TMEM156, FKBP1C, GNLY, PCDHB10, BTNL9, HBG2, ZFP36L2, MAP3K7CL, PCDHGA12, PROP1, SLC25A41, NPIPB2, DYNAP,
ZG16, C20orf204, SLC23A3, TGM3, CABP4, NIM1K, MCFD2, GSG1L2, ZFP37, GEMIN6, TBXT, C1orf232, AMH, KIFC3, HTR4, VIP, TRAK2, MST1R, CNTD1, FBXL16, TRPM5, NME9, NFE2, TIMD4, CHRNA6,
NHLRC4, SLC22A8, KLK15, TUBA4B, BRICD5, SLC28A3, HIC1, RGPD4, PEX26, ALKBH6, MXRA5, SAT1, CFAP141, SLC39A5, ALKAL2, NR0B1
